Gene set: GSE186810,GSE186813 3 V 1 FURIN MOUSE
Species: Mus musculus
Database: Enrichr library RummaGEO DrugPerturbations 2025
Study: GSE186810, GSE186813
Set type: genes differentially expressed after treatment with a drug or compound
Resource: https://rummageo.com/

Up-regulated or higher (291):
Armcx6, Akr1e1, Clcn4, Mfsd1, Hdac9, Gtf2ird1, Gprin2, Nucb2, Tnfrsf13b, Armcx2, Cttnbp2nl, Atp2b4, Cd72, Sort1, Slc4a4, Arsa, Map4, Scpep1, Vim, Repin1, Drc4, Glce, H6pd, Rubcn, Ncf4,
Npdc1, Ncoa1, Acsl6, Tmem53, Raph1, Pls1, Pdha1, Slc25a4, Pmepa1, Tmtc2, Tcf7l2, Ckb, Map1lc3a, Nsun6, Smad1, Deptor, Slc43a3, Ptgfrn, Cpne3, Itgav, Ssr4, Atp6ap2, Dspp, Arid5b, Kifc3,
C1galt1c1, Nt5e, Rreb1, Neurl3, Jmjd1c, Retsat, Pdpn, Ncstn, Ro60, Sik2, Tmem243, Twsg1, Kit, Cul7, Ikzf4, Myo5c, Crybg3, Slc19a3, Nppc, Atp6v0b, Aqp3, Klhl5, Lrig1, Tspan2, Gria3,
Acvr1, Bpgm, Tbc1d4, Cdc42bpb, Ubd, Gas2l3, Nsun4, Il17a, Ikzf2, Ppfia3, Foxp4, Dock3, Glb1, Pnpla8, Vax2, Slc4a11, Slco3a1, Nisch, Acox1, C2cd4d, Tiparp, Bmpr2, Itgb4, Lgals3, Mab21l3,
Kalrn, Arhgap31, Rgs2, Niban2, Fam234a, Ankrd50, Arhgap5, Dusp14, Scai, Rorc, Adam9, Lgmn, Slc44a1, Btg1, Tnfrsf1b, Acvr2a, Adam12, Pcdhgc3, Atp6ap1, Maff, Jun, Ccr8, Rara, Maoa, Furin,
Trp53inp2, Nr1d2, Dst, Stat5b, Cd44, Kif3a, Bmp1, Maged1, Lingo4, Rab27a, Crybg1, Eaf2, Dpt, Gnb5, Gpr15, Ctsl, Amz2, Kynu, Rgmb, Nyx, Eng, Acp2, Cdkl2, Exoc2, Ttc39b,
Ccdc107, Mpzl1, Cyp1a1, Ahrr, Lonp2, Ccl20, Pi4k2a, Tgfbr1, Ric1, Usp22, Aftph, Papln, Pik3r2, Alpk2, Anxa4, Slc2a6, Rag1, Bbs7, Morn4, Iftap, Mtss1, Sh3bp4, Sema6d, Znrf1, Emc10, Clec12a,
Gja1, Tmed1, Axl, Hemk1, Tead1, Mpp2, B4galt4, Ric8a, Map3k7, Arl5a, Cdc14a, Cldnd1, Cpd, Cacnb4, Fam234b, Dock4, Dnajb2, Ino80c, Slc31a2, Prr5l, Chd3, Pmm1, Arhgap24, Smim3, Cdk16,
Cdc14b, Ppic, Atrnl1, Cd81, Dmd, Lmna, Ninj1, Tshb, Cd24a, Slc4a8, Slc39a4, Smox, Erg, Prnp, Polg, Nlgn2, Kif1b, Herc3, Abhd6, Ski, Psrc1, Gpr160, Zfp318, Galnt6, Serinc5,
Stard10, Rab34, Slc75a1, Ppfibp1, Gpr55, Septin8, Trmt1, Thbs3, Ppp2r3a, Ccr6, Wtip, Nedd4, Kctd17, Nr1d1, Plekhf1, Rxra, Apool, Creg1, Fscn1, Tmed3, Marcks, Colgalt1, Tdrkh, Fam241a, Emp1,
Lrrc49, Csrp2, Gap43, Nicol1, Smyd3, Tmem19, Cpox, Ugdh, Il6ra, Nckap1, Lamc3, Cd74, Tmem170, Maf, Map4k4, Shld1, Cyp1b1, Trps1, Kctd10, Igsf8, Capg, Pdgfb, Skil, Dusp4, Exoc3,
Plau, Ctnnd1, Nek6, Yap1, Lrpap1, Stx11, Tns4, Plcd1, Abca1, Lamc1, Elk3, Wasf1, Ston1, Kdm6b, Slc22a15

Down-regulated or lower (182):
Abcb9, Acoxl, Actr2, Ahcyl1, Ak4, Apobec1, Arhgdib, Arhgef6, Arsb, Atp10a, Atp8b4, Babam2, Bak1, Bcl2, Bdh1, Bspry, Cab39, Calm3, Capn5, Capzb, Castor1, Cbr4, Cbx1, Ccn4, Ccnd3,
Cd226, Cd53, Cd84, Cd86, Cdc45, Cdyl2, Celsr1, Cep55, Chchd10, Chst15, Cndp2, Cnga1, Col6a1, Cs, Cst7, Ctnnbl1, Cwc22, Dcps, Dera, Diaph1, Diaph3, Dnajc3, Dock5, Dok2, Dpp4,
Dpp9, Elovl5, Enpp1, Eomes, Epsti1, Exoc6, Fam174b, fh, Fndc7, Foxo3, Fut8, Gfi1, Gopc, Gucy1a1, Gucy1b1, Gzmb, Hif1a, Hnrnpa3, Hsd11b1, Hsd17b10, Hycc1, Igf2r, Il10ra, Inpp4b, Isg20,
Itih5, Kbtbd11, Kcnk5, Kctd12, Keap1, Klhdc2, Klrk1, Lbr, Lgals9, Lmnb1, Lrrc47, Lta4h, Ltb, Ly9, Map2k4, Map3k5, Map3k8, Mbd2, Mcm3, Metrnl, Mpnd, Mta2, Mtf2, Mtmr1, Nab2,
Nabp1, Ndufb10, Nfs1, Arc, Nrn1, Nrros, Nsmaf, Nsmce1, Nt5dc1, Nudcd3, Nxpe3, Oma1, Id3, Osbpl8, Parp2, Pcca, Pcyt1a, Pde8a, Pdlim1, Pglyrp1, Pgm1, Pim2, Pitpna, Pkm, Poglut3,
Ppp3cc, Prelid2, Prkar1a, Prkcb, Psmb8, Psme3ip1, Ptgr3, Ptpn18, Ptprc, Ptpre, Rab5c, Rcn1, Rdh16, Rhoa, Riok1, Rnf145, Rps6ka1, Samd9l, Sema4a, Serpine1, Slc18a1, Slco4a1, Xdh, Spryd3, Sptlc1,
Stap1, Stk39, Sytl2, Sytl3, Tagln2, Tasl, Tbc1d22b, Tfam, Tlr5, Tm4sf19, Tm6sf1, Tmco6, Tmem229b, Tnfsf10, Tnfsf8, Tnik, Tpcn1, Tpx2, Trim16, Trp53i11, Ttc7b, Txk, Uqcrc2, Usp25, Vrk2,
Vti1b, Wipf1, Wnt1, Zfp219, Zfp91, Zmynd11, Zscan12
